Organism: Homo sapiens
Source: Harmonizome dataset LINCS L1000 CMAP CRISPR Knockout Consensus Signatures
Set type: gene perturbation
Association: gene-gene associations by differential expression of gene A following perturbation of gene B
Measurement: gene expression by L1000 assay

Increased expression (249):
RPS4Y1, KDM5D, LGR5, EIF1AY, PCNA, CXCL14, COL4A5, CLGN, COPS7A, PDGFA, CHGB, NEDD9, AKR1C3, TSPAN8, PPM1H, TGM2, ZBTB18, AQP3, MAP7, ACE2, IRS2, WT1, TBC1D31, COL4A6, DACH1,
DDX3Y, CNTN1, FAM171A1, TOB1, BIN1, MSLN, LYPLA1, MSMB, PUF60, TACC2, ST6GALNAC5, PGC, TARP, RTN2, ST18, AGR2, SLC37A4, FOXM1, CXCL3, MICAL2, TGFBI, NEFH, FCER1A, PDZK1, FKBP14,
NUSAP1, EML1, FASN, GSTA4, PHACTR2, MNDA, DEGS1, SERPINB8, SLC1A3, ECI2, CCNB2, CDR2L, UBR7, LOX, SPOCK2, SH3BP4, LRIG1, LRP5, PCLAF, TMEM158, TLK2, PKM, HPCAL1, CPS1, MGAM,
TCIM, CRYM, SLC7A8, SMARCA2, ODC1, SEZ6L2, BASP1, UNC13B, EGFL6, SIK1, CREB3L1, SCGB1A1, H2AX, MAPK9, EFNB2, USP9Y, ENC1, FOSL2, ALDH3A1, RAB21, CXCL1, TEAD4, INTS15, EPHB2, GTF2IRD1,
SLC7A11, MAD1L1, CDC42BPB, ZBTB38, FBLN5, FZD5, DAPK1, INPP5A, AKR1B1, NUP85, IFIT1, MYBPC1, DHCR24, MNAT1, SLC44A4, PRKACB, SEMA3C, GOLM1, LDLRAP1, USP18, ADARB1, AGAP1, SNAP25, QDPR, MACROD1,
LTF, PI4KA, IL6, BPHL, PRUNE2, ZNF652, SFRP4, WIPI1, TPSAB1, PRKCA, UBE3C, DXO, EMX2, CHCHD7, LACTB2, CENPU, PROCR, SUSD6, RAB32, COQ8A, RNASEH2A, AUTS2, PPP3CA, IL7R, POGLUT2,
NPR3, SYBU, SEMA4D, AMACR, NKX3-1, ANOS1, TYMS, CAPN3, CYFIP2, ALDH6A1, DUT, SLPI, DLK1, GOLIM4, GATA2, CYBRD1, NPY, SLC18A2, CCR2, PDLIM3, PIR, CDC42EP4, CD320, GARS1, KLF5,
PDPN, IFITM1, SLC25A5, TRIP13, SOX17, RRM2, FOLR1, PARP2, CXCL2, MECOM, RETREG1, GINS1, RGS1, SORBS2, GPC4, SPAG6, AMZ2, FBN2, VPS51, CEACAM8, BACE1, RNPS1, TNFAIP6, FNDC3B, LGR4,
CPA3, CACNA2D2, SI, C2CD2, DEPTOR, SACS, INSM1, PDE4DIP, SORL1, CACNA1D, DPYSL4, SMARCA1, SOSTDC1, ABCC4, SPRY2, RNF41, SNRPB, GSTM2, PITRM1, GPRC5C, TLCD3A, MRPL19, ETS2, WBP11, SHMT2,
CDK19, MNS1, SAMSN1, HAT1, RUSF1, EHF, DKK3, INHBA, LRRN3, MOAP1, YBX3, MARS1, TPI1, PDE4D, KCNJ15, FLRT3, CRKL, CCDC86, PRC1, CLCN4, PLXNA2, RRM1, CYP1B1, RAD51C

Decreased expression (250):
XIC, TUBB6, FABP4, CAST, CRABP2, ARID4A, ECM1, AREG, BEX1, S100A8, PHLDA1, ID4, ADM, TIMP3, KLK10, SERPINA3, HACD3, S100A7, S100A10, CXCL12, GAPDH, CHI3L1, PRKAR2B, AMIGO2, IL1RN,
PPP1R3C, MT1X, GPX3, F12, CHST15, MT1H, ADGRG6, CD200, ANXA1, MT1G, GRB7, F3, S100A14, ALB, MBNL2, G0S2, NDN, KRT23, SLC6A14, THBS2, FN1, MT1HL1, KRT14, BST2, CFD,
ERAP1, IKBKE, ST3GAL5, RBM47, DEFB1, CYB5R2, PAPSS2, MT1E, MT1F, VNN1, ETFB, GATM, MAOB, RHCG, PEG10, POU2AF1, CDH1, RUFY3, CRELD2, AHNAK, LCN2, LCP1, ID3, CAMK2N1, SPINK2,
LGMN, BEX4, C1orf54, ANXA2P2, DCUN1D4, TUBB2B, ZBED2, HOXA5, PEG3, CIB1, HSPA1A, COCH, SCGB2A2, SPRR1B, SUPV3L1, SERPINB4, PROM1, CD53, PLSCR4, OSBPL11, SERPINB3, FGB, GSTZ1, PLS3, CRK,
CLCA4, TTR, MARCKS, ISYNA1, CLIC3, IVL, XPO7, ADD3, TBC1D9, KRT15, CXCL10, CST6, SLC18A1, KRT13, EEF1A2, OPN3, RAB25, IGFBP5, CRYBG1, CA2, RNF128, ALDH5A1, AIM2, ANXA2, CILP,
BAX, TAGLN2, SERPINB9, PXDN, DNAJA3, CRP, MYOF, BMP7, SRPX, PLIN2, VAMP8, RUFY2, ID1, DIO1, AZGP1, MXRA5, SOX10, MEF2C, IDS, H2BC5, SPRR2B, PLEKHJ1, ZFP36L1, ABCA8, SPRR3,
AHSG, DEPP1, SYNM, TGFA, ANXA10, MCAM, MAFB, ST6GALNAC2, GRAMD1C, CXCR4, SELL, LEPR, TCF4, KLK6, SLC2A10, UBA6, KRT16, LY75, SCAF4, KRT19, JADE3, KRT5, CX3CL1, EIF5A, TCL1B,
NID1, GPER1, BSPRY, SERPINB2, GBP2, SLC43A3, FGG, IFIT5, WEE1, GDPD3, KLK12, RNASE3, FAM162A, CRIP1, CRABP1, SMC1A, CD36, APOH, ATP8B1, EHHADH, AEBP1, DUOX1, SERPINB5, CMAHP, SLC25A20,
MATN2, TMEM45A, SLC35G2, KMO, ANO1, KLK7, MT2A, NEAT1, STRN3, GAS7, ALDH1A3, ABCG2, MZB1, COG2, CLEC3B, CCNA2, PDIA3, EZR, CDKN1A, STS, NPRL2, FAM3C, FAXDC2, CLIC2, CPOX,
CEACAM1, ORM1, DNASE1L3, ELK3, SAA4, CD163, ESR1, BSG, HPS5, GABRP, SERPINB1, FGA, ATP2A3, GUK1, GAB1, LY6D, RBKS, PUDP, CP, PPP1R13B, MARCKSL1, ANXA5, TMED9, METRN, HLA-DOB

Gene set: DTYMK
deoxythymidylate kinase (thymidylate kinase).  (NCBI Entrez Gene Database, 1841)
Link: https://ncbi.nlm.nih.gov/gene/1841
